Organism: Homo sapiens
Source: Harmonizome dataset LINCS L1000 CMAP Signatures of Differentially Expressed Genes for Small Molecules
Set type: small molecule perturbation
Association: gene-small molecule associations by differential expression of gene following small molecule perturbation
Measurement: gene expression by L1000 assay

Increased expression (28):
TACSTD2, YPEL5, ALDOC, MMP7, H2BC21, RAP1GAP, CHST2, DDX17, SLC38A1, RAB11FIP1, AHNAK, JAG1, DDIT4, 1060P11.3, H2BC8, CDKN1A, TSC22D1, RPS6KA2, H3C10, TXNIP, H2AC8, TSKU, HMOX1, GAA, SLC7A11,
NOTCH2NLA, NT5E, MVP

Decreased expression (33):
H4C3, MCM4, GOLT1B, CHAC1, CD200, RFC3, FANCI, FEN1, OAT, IGLL1, MSH6, ERGIC2, CDC6, PCNA, GINS2, ATAD2, MCM6, DHFR, RRM2, CDC45, TYMS, MEA1, MCM10, NUDT15, MCM3,
RECQL, CENPU, THBS2, CCNA2, DTL, MCM2, MTHFD1, PTTG1

Gene set: BRD-K85606544_HKI-272_MCF7_24.0_h_10.0_um
